Gene set: Bergenin_Hs 766T
Species: Homo sapiens
Database: Harmonizome dataset Tahoe Therapeutics Tahoe 100M Perturbation Atlas
Description: Bergenin perturbation in Hs 766T cell line (Tahoe Therapeutics)
Set type: drug perturbation
Association: gene-drug perturbation associations by differential expression of gene following drug perturbation
Measurement: gene expression by RNA-seq

Increased expression (100):
- TIMP3 (TIMP metallopeptidase inhibitor 3)
- TGM2 (transglutaminase 2)
- ST3GAL6 (ST3 beta-galactoside alpha-2,3-sialyltransferase 6)
- FTH1 (ferritin heavy chain 1)
- PALM2AKAP2 (PALM2 and AKAP2 fusion)
- RAI14 (retinoic acid induced 14)
- LMO7 (LIM domain 7)
- NFATC2 (nuclear factor of activated T cells 2)
- MTSS1 (MTSS I-BAR domain containing 1)
- SLC5A3 (solute carrier family 5 member 3)
- PODXL (podocalyxin like)
- EFNA5 (ephrin A5)
- RPS2 (ribosomal protein S2)
- KCNK1 (potassium two pore domain channel subfamily K member 1)
- DOK5 (docking protein 5)
- ITGA2 (integrin subunit alpha 2)
- SCD (stearoyl-CoA desaturase)
- OSMR (oncostatin M receptor)
- EMP1 (epithelial membrane protein 1)
- LAMC2 (laminin subunit gamma 2)
- MSN (moesin)
- NPM1 (nucleophosmin 1)
- CD44 (CD44 molecule (IN blood group))
- DPYD (dihydropyrimidine dehydrogenase)
- DIAPH1 (diaphanous related formin 1)
- SMAD3 (SMAD family member 3)
- LUZP1 (leucine zipper protein 1)
- HLA-E (major histocompatibility complex, class I, E)
- MBNL2 (muscleblind like splicing regulator 2)
- ITGA3 (integrin subunit alpha 3)
- FAF1 (Fas associated factor 1)
- LRRC8C (leucine rich repeat containing 8 VRAC subunit C)
- SLC12A2 (solute carrier family 12 member 2)
- DUSP6 (dual specificity phosphatase 6)
- RASAL2 (RAS protein activator like 2)
- APLP2 (amyloid beta precursor like protein 2)
- MCL1 (MCL1 apoptosis regulator, BCL2 family member)
- DHRS3 (dehydrogenase/reductase 3)
- MACF1 (microtubule actin crosslinking factor 1)
- CDCP1 (CUB domain containing protein 1)
- SIK3 (SIK family kinase 3)
- SMYD3 (SET and MYND domain containing 3)
- ATP1B1 (ATPase Na+/K+ transporting subunit beta 1)
- CDKN2A (cyclin dependent kinase inhibitor 2A)
- EIF3A (eukaryotic translation initiation factor 3 subunit A)
- BMAL2 (basic helix-loop-helix ARNT like 2)
- CDR2 (cerebellar degeneration related protein 2)
- LDLR (low density lipoprotein receptor)
- EHF (ETS homologous factor)
- UBC (ubiquitin C)
- P4HA1 (prolyl 4-hydroxylase subunit alpha 1)
- ENO1 (enolase 1)
- IFI44L (interferon induced protein 44 like)
- RPL3 (ribosomal protein L3)
- ZMIZ1 (zinc finger MIZ-type containing 1)
- ACTR3 (actin related protein 3)
- TPM3 (tropomyosin 3)
- FOS (Fos proto-oncogene, AP-1 transcription factor subunit)
- HUWE1 (HECT, UBA and WWE domain containing E3 ubiquitin protein ligase 1)
- OXSR1 (oxidative stress responsive kinase 1)
- TSPAN3 (tetraspanin 3)
- PTPRB (protein tyrosine phosphatase receptor type B)
- AHNAK (AHNAK nucleoprotein)
- CSTB (cystatin B)
- ABL2 (ABL proto-oncogene 2, non-receptor tyrosine kinase)
- MX1 (MX dynamin like GTPase 1)
- SLC14A1 (solute carrier family 14 member 1 (Kidd blood group))
- MYO9A (myosin IXA)
- HSPA8 (heat shock protein family A (Hsp70) member 8)
- PPFIBP1 (PPFIB scaffold protein 1)
- PPP1R15A (protein phosphatase 1 regulatory subunit 15A)
- SERPINB5 (serpin family B member 5)
- DHX34 (DExH-box helicase 34)
- KLF5 (KLF transcription factor 5)
- CNTNAP3 (contactin associated protein family member 3)
- WEE1 (WEE1 G2 checkpoint kinase)
- NDE1 (nudE neurodevelopment protein 1)
- SET (SET nuclear proto-oncogene)
- NIPBL (NIPBL cohesin loading factor)
- TMC5 (transmembrane channel like 5)
- FAM107B (family with sequence similarity 107 member B)
- KPNA4 (karyopherin subunit alpha 4)
- CDC42BPA (CDC42 binding protein kinase alpha)
- MPRIP (myosin phosphatase Rho interacting protein)
- APP (amyloid beta precursor protein)
- MECOM (MDS1 and EVI1 complex locus)
- ACSS2 (acyl-CoA synthetase short chain family member 2)
- RNASE1 (ribonuclease A family member 1, pancreatic)
- ICE1 (interactor of little elongation complex ELL subunit 1)
- FN1 (fibronectin 1)
- RPS8 (ribosomal protein S8)
- SLC2A3 (solute carrier family 2 member 3)
- DPYSL2 (dihydropyrimidinase like 2)
- BACE2 (beta-secretase 2)
- CEP250 (centrosomal protein 250)
- RIN2 (Ras and Rab interactor 2)
- TRIM56 (tripartite motif containing 56)
- IQCJ-SCHIP1 (IQCJ-SCHIP1 readthrough)
- FER (FER tyrosine kinase)
- EZR (ezrin)

Decreased expression (100):
TMSB10, GAPDH, PTMA, HSP90B1, RPS21, NDRG1, POTEF, HSPA5, S100A10, RPLP2, RICTOR, CD55, SH3BGRL3, CLU, GNAS, HSPG2, RPLP1, ITGA6, FNDC3A, KMT2C, TRIO, S100A2, PHLDB2, RPS6, MORF4L2,
S100A6, YWHAB, PLS3, KRT17, GRB10, LDHA, ZC3HAV1, ERO1A, PPDPF, RPL35A, RBM39, DLG1, CYB5R3, MT1X, CALR, TAGLN2, LOC112694756, MAP4K4, B2M, TMSB4X, MT2A, EXT1, RPS13, VCL, IGF2,
GOLGA4, RPS4X, PKM, RPL11, NUCKS1, KDM6A, UBE2H, PFN1, ALCAM, RIGI, TRA2A, RPS23, PDIA3, ALDH3A1, TPT1, SPAG9, RPS11, LAMA5, VDAC1, COG5, SLC38A2, ITCH, LGALS1, TOP1, CAV1,
RPS24, COPB1, RNF145, SLC25A5, LARP1, FLNB, PIK3C2A, CANX, RPL23, SERTAD2, NFAT5, GLYAT, WASF2, EFHD2, SRPK2, MARCKS, BHLHE40, SCFD1, PHF21A, CNRIP1, EIF2S3, TAX1BP1, RPL19, S100A9, RIOK3
